Organism: Homo sapiens
Source: Enrichr library RNAseq Automatic GEO Signatures Human
Set type: genes differentially expressed between conditions of a GEO RNA-seq study

Up-regulated or higher (250):
EIF2S2P4, RPL6P27, THYN1, HMGN3, CASD1, GALNT1, CD46, ATOH8, MRFAP1, IFT52, KTN1, GCC2, TRMT10C, ODR4, RAB11A, TRIM4, PSME2, BRK1, PPP2CB, LTV1, RPS16P9, NIPSNAP3A, MAP1B, WDFY2, CTD-2287O16.1,
EMC2, CAT, TIMM17A, GTF3C6, AP000769.1, PMS1, ACYP2, ARFGAP3, HSPA8P5, ZNF433, AK3, WWP1, SHOC2, MNAT1, EEF1A1P17, ABRACL, TAX1BP1, ANAPC13, ESD, SEC62, PLCB4, DSC2, GABARAPL2, RDX, MTMR9,
SLC39A8, RP11-475C16.1, ICE2, TARS1, MBD4, ELAPOR2, UBLCP1, FAXDC2, HIGD1A, GGPS1, ERI2, EIF3J, RAB2A, RPS20P14, HSPA8P1, YIPF6, KIAA0232, NDUFB4, HIBADH, HSPA8, VBP1, RPS4XP22, DARS1, RAP1A, EEF1A1P7,
NGLY1, DYNC1LI1, MAP9, SLC10A7, ANAPC10, RP11-400K9.1, SRP19, CSNK1A1, COPB1, GSTA4, UROS, H3-3A, SGK3, SLC25A17, UBBP4, ZNG1B, AKTIP, MEAF6, PJA2, COX20, TDRP, LTN1, PSMA3, RP11-347C18.1, PPA2,
BCCIP, CLCN3, ALPK2, SKIL, WASHC4, TSLIG3B, ZNF564, MICU2, SLC16A9, GTF2A2, FAM135A, SNAP23, PCMTD1, NARS1, JAK2, NME5, EIF1AY, ACOT9, EID1, CCDC59, SPART, UGT2B17, CGA, GTF2H5, RALYL,
RPS18P13, MTM1, TBK1, MAP3K5, KRCC1, TMEM267, SEPTIN7, LPXN, LUZP2, SGK1, EIF3H, RPL9P25, CWF19L2, ZNF680, SCFD1, SLC25A20, HSPA8P8, F8, NRBP1, HES1, SVIP, EIF2A, VAMP7, TIPARP, TRMT1L,
BTF3, ESF1, AC093107.7, MPHOSPH10, EIF5B, ANKRD12, DNAJC1, TXNDC9, DNAJB9, CETN2, ADK, ZNF350, TWSG1, GNG5, SBDS, MPHOSPH6, ASAH1, FBXO38, CCDC91, RRM2B, ATOSA, GAGE2E, LRIF1, SCCPDH, TRUB1,
YME1L1, ERGIC2, ARRDC3, LIN7A, SAR1A, OSGIN2, NEDD4, DSTN, PPP1CB, MLF1, RPAP3, SUCLA2, SNRPB2, MIX23, FAM177A1, MICOS10, SCRN3, PAIP2, LYPLAL1, TXNL1, GOLGA4, STXBP3, UBE2W, CPE, MBD2,
EEF1A1P13, TVP23B, HSPA4, LRRC8D, UBA6, MT1G, ZNF35, UGDH, ZNF195, SLC25A4, SP3, SCP2, LAMTOR3, ZNF441, RPL13P12, DICER1, STX19, HBS1L, IDE, SCARB2, KLF5, ERRFI1, UBE2N, EEF1A1P19, NAMPT,
UBE2V2, ZNF613, TWF1, ZNF271P, RAB18, SETD3, CRY1, FBXW2, EEF1A1P14, TERF2IP, ATG5, FAM169A, DNAJB6, TMEM126A, TAF9B, MIMS2, PDCD10, ADGRL2, EEF1GP5, USP25, VMP1, LIMCH1, ZNF44, FBXO30, CNIH1

Down-regulated or lower (250):
JUP, PLCXD1, NFIC, TBX1, INCENP, RAD23A, PHRF1, RAPH1, NUP210, ZFP41, ABCD1, ZNF219, LETM1, ULK1, HSPG2, KDM6B, POM121, HAUS5, PKD1P6, MCF2L, NFKB2, SMTN, TAB1, HEATR3, FBRSL1,
KDM5C, PROM2, GCN1, ATG14, ARID1B, ARHGEF18, MYBBP1A, SREBF1, GRK1, CSNK1G2, MYO9B, MAPK8IP3, OR51E2, CPSF1, DENND4B, SOX13, MAGED1, CIC, PKD1, MINK1, SLC12A7, MIB2, TRIM56, ASXL1, WNK2,
CNOT12, ZSWIM1, ZNF628, PURB, SCAF1, RAB2B, SNAPC4, PLEKHH1, ABL1, SBK1, WIZ, GATD1, ZFP30, ZNF592, ZNF276, ZNF335, CAMKK2, SYMPK, MDC1, PPP1R9B, VHL, CNNM3, ATG2A, OR51E1, TSNARE1,
ARID1A, SEC16A, NOTCH3, CPT1A, ARHGEF34P, SP2, PTPN23, PLA1A, DNAAF5, SLC25A15, ZNF329, MAVS, POLR2A, AGRN, MTCL2, GPI, GIGYF1, BCORL1, MID1, TPRN, CNTNAP2, NIBAN2, QPCTL, EPPK1, COXFA4L2,
EP400, TMEM132A, HCFC1, TNK2, CELSR2, SETD1A, AGER, MYO18A, PNPLA6, TAF1C, FAM20B, ZMIZ2, PIP5K1C, POLRMT, CCDC85C, FOXK1, FAAH, TELO2, SRRM2, XIAP, CAPN15, TAF4, ATXN2L, CENPB, PTPRS,
CLUH, PFAS, TIMP2, CRTC1, VASN, SNX8, E4F1, POM121C, ZNF142, SELENOO, CDC42BPG, INTS1, MAST2, CBX8, KMT2B, ALDH1A3, LIMD1, NCOA6, MICALL1, ABCA7, RNF44, RREB1, PLOD3, COL18A1, FAAP100,
ATN1, HUWE1, PRKAR2A, IBA57, ZNF710, USP19, SACK1H, TNRC18, RP11-206L10.2, MARCHF9, SELENON, YLPM1, SUV39H1, SPEN, BCL9L, UPF1, RAVER1, MAP3K11, TUBGCP6, BRD4, SIPA1L3, IRAK1, FRMD8, DHX37, LRG1,
SLC4A2, CREBBP, MIDEAS, PKN1, ZC3H4, RPTOR, TRERF1, ZFHX3, ZNF598, CBX2, GGA1, MBD6, AC138969.4, HDAC7, ATP13A1, TRIM28, ARHGAP33, KCNAB2, SACK1A, FHDC1, FBRS, HELZ2, CHERP, INF2, SF1,
HECTD3, CBFA2T2, PRMT2IP, PRKCSH, ZDHHC8, DDX54, CAD, PPP1R26, TACC2, DAB2IP, STEEP1, FCGBP, LIG1, LRCH3, ACAP3, DGKZ, MYH9, RANGAP1, ZNF512B, B4GALNT4, FOXRED2, IPO5P1, LRP1, FLYWCH1, BRI3BP,
NOTCH1, ZNF865, PRR12, SETD1B, GOLGA3, CDC25B, FBXL18, ARHGAP39, XYLT2, SHROOM2, ZNF646, TRIM2, PRRC2A, POLR1A, RTEL1, EP300, SYVN1, ARAP1, NCOR2, RNF40, SZT2, PHF12, SOBP, KMT2D, PELP1

Gene list: Profilings Parp1 Parp2 Pharmaceutical GSE114273 4
Study: GSE114273
